Fedratinib
Homo sapiens, Enrichr library Proteomics Drug Atlas 2023

Set type: proteins whose abundance changes after treatment with a compound
Resource: https://www.nature.com/articles/s41587-022-01539-0

Up-regulated or higher (147):
HMGCR, ZDHHC12, MFAP3, ZER1, CD55, HLA-A, SARAF, TMEM248, PCSK9, SERINC5, PSAP, ZCCHC24, ZFYVE1, APOB, CD63, MPZL2, PLD3, ULK1, TIMP1, SERINC3, SCD, CERK, PTPRS, LSS, JAK1,
MTMR4, MAP2, SLC38A2, NR4A1, CRIM1, TGFBR1, MVD, CLU, FDFT1, SLC49A4, MTHFR, DHRS2, LAPTM4A, IL10RB, PDCD4, CAPN5, IRS2, TMEM106B, CLK1, NBR1, AREG, PAH, TM7SF2, PTPRU, GABARAPL1,
GRN, CCNDBP1, CXADR, APLP2, LRP10, IFNGR1, NDFIP2, SGCE, FGFR4, IL13RA1, GABARAPL2, HS6ST1, TPPP, LPIN1, IL6ST, SERPINI1, MVK, TMEM59, OPTN, APOE, CRIPT, ITM2C, FAM171B, UGCG, MFGE8,
FGFR1, P2RX4, UNC5B, UBL3, PGM2L1, GINM1, ACVR1B, NKD2, NR4A2, MAN1A1, PNPLA2, RNF149, HGFAC, CLDND1, F5, LDLR, TNFRSF10D, F2RL1, CD81, CBARP, PLEKHB1, CNNM4, CARHSP1, CCND3, SPINT2,
CALCOCO2, TAX1BP1, TEP1, SDCBP, NDFIP1, PCDH1, FAT1, SLC43A2, NEO1, COL14A1, ITM2B, ANKRD22, PGPEP1, LRP12, SQSTM1, PLPP3, CASTOR2, ABHD3, IDI1, VASN, ACVR2A, MSMO1, MAP1LC3B2, APP, FBXL20,
TNFRSF10B, DCXR, PLEKHB2, TSPAN3, NCOA4, ABTB1, L1CAM, TYK2, SERINC1, TPRG1L, CDKN1A, HMGCS1, CYP1A1, FBXO33, H1-0, TUFT1, RNF13, SLFN5, ESPN, MIB2, SORBS1, SQLE

Down-regulated or lower (146):
AEN, AKAP12, AMD1, ANLN, ARHGAP11A, ARHGAP19, ARL14EPL, AURKA, BHLHE40, BORA, BRCA1, BRIP1, BUB1B, CASP4, CC2D2A, CCNA1, CCNA2, CCNB1, CCNB2, CDC20, CDC25A, CDC25B, CDC6, CDC7, CDCA5,
CDCA7, CDT1, CENPF, CEP152, CHEK1, CHST3, CKAP2L, CLN5, CLSPN, CUEDC2, CYP24A1, DDN, DONSON, DTL, DUOX1, E2F7, E2F8, ECT2, EHF, EPN3, ERRFI1, ESCO2, EXO1, FBXO5, FKTN,
FOSL2, FOXM1, FUCA2, GMNN, GPAT2, GREB1, HELLS, HMMR, HOXA10, HOXB4, HOXB7, HOXB8, HOXB9, HPSE, ID1, IRX4, JADE2, KDM4D, KIF18A, KIF18B, KIF20B, KIF22, KIFC1, KLF16, KLK6,
LRRC49, MAGEA12, MCM10, MCPH1, MELK, MLPH, MMACHC, MYC, NEIL3, NET1, NFE2L3, NR1D2, NUSAP1, OBI1, PCLAF, PHF19, PHLDB2, PIMREG, PITX1, PLEKHG4, PLIN2, PLK1, PPRC1, PRC1, PSRC1,
PTTG1, RAD51, RAD51AP1, RAD51B, RARA, RBBP8, RFWD3, RRM2, SASS6, SCARA3, SDC1, SEMA3A, SGO1, SGO2, SLBP, SLF1, SOCS2, SOCS6, SOX9, SYTL3, TCF12, TCF3, TFAP4, TK1, TNS2,
TNS4, TOP2A, TOPBP1, TPGS2, TPX2, TRAF3IP2, TRAF5, TRIB1, TRIP6, TYMS, UBE2C, UHRF1, UNC13D, USP1, WDR76, WEE1, ZGRF1, ZMYND19, ZNF507, ZNF584, ZUP1
